Gene list: CPC002 VCAP 24H-skatole-10.0
Species: Homo sapiens
Database: Enrichr library LINCS L1000 Chem Pert
Set type: genes differentially expressed after treatment with a drug or compound
Resource: https://clue.io/

Up-regulated or higher (96):
- AAGAB (alpha and gamma adaptin binding protein)
- ABI2 (abl interactor 2)
- ACSBG1 (acyl-CoA synthetase bubblegum family member 1)
- ACSF2 (acyl-CoA synthetase family member 2)
- ADCY3 (adenylate cyclase 3)
- ADCYAP1 (adenylate cyclase activating polypeptide 1)
- AGK (acylglycerol kinase)
- AHSP (alpha hemoglobin stabilizing protein)
- ALOX5AP (arachidonate 5-lipoxygenase activating protein)
- AMDHD2 (amidohydrolase domain containing 2)
- ANKRA2 (ankyrin repeat family A member 2)
- APBB2 (amyloid beta precursor protein binding family B member 2)
- APOE (apolipoprotein E)
- ARHGAP35 (Rho GTPase activating protein 35)
- ARHGEF3 (Rho guanine nucleotide exchange factor 3)
- ATF7IP (activating transcription factor 7 interacting protein)
- ATP2A2 (ATPase sarcoplasmic/endoplasmic reticulum Ca2+ transporting 2)
- ATP2C1 (ATPase secretory pathway Ca2+ transporting 1)
- ATRX (ATRX chromatin remodeler)
- AVIL (advillin)
- AZI2 (5-azacytidine induced 2)
- BABAM2 (BRISC and BRCA1 A complex member 2)
- BAIAP2 (BAR/IMD domain containing adaptor protein 2)
- BBX (BBX high mobility group box domain containing)
- BCAT1 (branched chain amino acid transaminase 1)
- BRD3OS (BRD3 opposite strand)
- BTD (biotinidase)
- C12orf43 (chromosome 12 open reading frame 43)
- CACNA2D2 (calcium voltage-gated channel auxiliary subunit alpha2delta 2)
- CAPN1 (calpain 1)
- CAPN6 (calpain 6)
- CASP6 (caspase 6)
- CCDC144A (coiled-coil domain containing 144A)
- CDK8 (cyclin dependent kinase 8)
- CEBPD (CCAAT enhancer binding protein delta)
- CENPS (centromere protein S)
- CEP170 (centrosomal protein 170)
- CLEC16A (C-type lectin domain containing 16A)
- COBL (cordon-bleu WH2 repeat protein)
- COL4A3 (collagen type IV alpha 3 chain)
- CPN2 (carboxypeptidase N subunit 2)
- CRB1 (crumbs cell polarity complex component 1)
- CSF2 (colony stimulating factor 2)
- CTDSP2 (CTD small phosphatase 2)
- CTDSPL (CTD small phosphatase like)
- DAG1 (dystroglycan 1)
- DCTD (dCMP deaminase)
- DCUN1D4 (defective in cullin neddylation 1 domain containing 4)
- DDIT4 (DNA damage inducible transcript 4)
- DNAJC4 (DnaJ heat shock protein family (Hsp40) member C4)
- DNMT3L (DNA methyltransferase 3 like)
- DYNLL1 (dynein light chain LC8-type 1)
- EBP (EBP cholestenol delta-isomerase)
- EPN2 (epsin 2)
- ESRRB (estrogen related receptor beta)
- ESS2 (ess-2 spliceosome associated protein)
- FBXO11 (F-box protein 11)
- FZD1 (frizzled class receptor 1)
- GDI2 (GDP dissociation inhibitor 2)
- GLP1R (glucagon like peptide 1 receptor)
- GPD2 (glycerol-3-phosphate dehydrogenase 2)
- GPR161 (G protein-coupled receptor 161)
- HEXA (hexosaminidase subunit alpha)
- HLF (HLF transcription factor, PAR bZIP family member)
- HTRA1 (HtrA serine peptidase 1)
- IL6ST (interleukin 6 cytokine family signal transducer)
- INVS (inversin)
- KATNA1 (katanin catalytic subunit A1)
- MARS1 (methionyl-tRNA synthetase 1)
- ME2 (malic enzyme 2)
- MELK (maternal embryonic leucine zipper kinase)
- MOG (myelin oligodendrocyte glycoprotein)
- NFATC3 (nuclear factor of activated T cells 3)
- NMT1 (N-myristoyltransferase 1)
- NOL3 (nucleolar protein 3)
- NPRL3 (NPR3 like, GATOR1 complex subunit)
- NTRK2 (neurotrophic receptor tyrosine kinase 2)
- NUP210 (nucleoporin 210)
- P2RY13 (purinergic receptor P2Y13)
- PAFAH1B1 (platelet activating factor acetylhydrolase 1b regulatory subunit 1)
- PKIG (cAMP-dependent protein kinase inhibitor gamma)
- PLS1 (plastin 1)
- PPP2R3C (protein phosphatase 2 regulatory subunit B''gamma)
- PRKAG2 (protein kinase AMP-activated non-catalytic subunit gamma 2)
- PROS1 (protein S)
- PSMD9 (proteasome 26S subunit, non-ATPase 9)
- RAD54L2 (RAD54 like 2)
- RASGRF1 (Ras protein specific guanine nucleotide releasing factor 1)
- SIRT3 (sirtuin 3)
- TEX41 (testis expressed 41)
- TRAPPC6A (trafficking protein particle complex subunit 6A)
- ZC3H7B (zinc finger CCCH-type containing 7B)
- ZWILCH (zwilch kinetochore protein)
- ZWINT (ZW10 interacting kinetochore protein)
- ZXDB (zinc finger X-linked duplicated B)
- ZXDC (ZXD family zinc finger C)

Down-regulated or lower (148):
ADAMTS9, HGF, ZSCAN12, TCEA2, PIP4K2B, AMH, CRK, ZNHIT2, NALF2, DENR, GM2A, IL27RA, ZRSR2, CFLAR, ASRGL1, FLNB, TAF6, BTF3P11, CRISP3, CCPG1, ZNF93, NPAS2, CABIN1, CAPN2, EIF1,
PSMG1, NPM1, ZNF783, IPO7, ALDH18A1, ZNF84, PRDM4, LDAH, GPX1, KCNJ5, KRT10, ZNHIT6, CHD9, EXTL1, ASTN1, AKR7A3, CCNC, GABRE, NPC1, RPA1, ATP6V0A2, ZNHIT1, ARFGAP1, AP1S1, ATP5PF,
ARSD, CHMP6, CACFD1, ANO10, FOLR3, HGFAC, AHCYL2, ZSCAN16, CYLD, DTNA, CNGB3, DDX6, NOS2, C6orf62, RRP8, ELP1, ATP9A, SMNDC1, HMGCS1, FOLR1, NOLC1, FXR1, SPTAN1, RMC1, FGFR3,
RBM6, HLA-DRA, PRKACB, COBLL1, DLGAP1, ZNF821, PLEKHH3, DICER1, ZNRF4, RRP12, KRTAP2-4, POLR1HASP, ZPBP, ISYNA1, AGPAT1, ZP2, PAK4, CLK4, REEP4, ABCC6, MRPL19, CETN3, NR4A2, RPL39L, ZNF148,
TMEM242, GNAI1, SNCA, TFCP2, DPF2, SLC25A46, LPGAT1, H4C4, ADRB2, REEP5, ADSS2, ZYX, ZNF83, CDKN2D, PTPRK, ZNF79, ZNHIT3, EPM2A, FLI1, UBE3B, MAPRE3, C6, NPEPL1, TM9SF1, B4GALT7,
APRT, NR3C2, AKR1C1, ATP6V0A1, AKT1, NRAS, SLF2, EED, DOP1A, AVL9, ELOVL1, PRKACA, B3GALT4, ANKRD36BP2, ZZEF1, SHB, ZNF839, ARF1, GRID2, NPR2, PTMA, BZW1, CTTN
